CPC014 PC3 6H-BRD-K70161581-10.0
Homo sapiens, Enrichr library LINCS L1000 Chem Pert

Set type: genes differentially expressed after treatment with a drug or compound
Resource: https://clue.io/

Up-regulated or higher (68):
- PLCE1 (phospholipase C epsilon 1)
- AP3D1 (adaptor related protein complex 3 subunit delta 1)
- RREB1 (ras responsive element binding protein 1)
- PDGFRA (platelet derived growth factor receptor alpha)
- PLS1 (plastin 1)
- CDHR1 (cadherin related family member 1)
- PTK2B (protein tyrosine kinase 2 beta)
- ARID4B (AT-rich interaction domain 4B)
- HSD17B11 (hydroxysteroid 17-beta dehydrogenase 11)
- MMP1 (matrix metallopeptidase 1)
- JMJD7 (jumonji domain containing 7)
- FLJ42627 (uncharacterized LOC645644)
- HSP90B1 (heat shock protein 90 beta family member 1)
- HOXB8 (homeobox B8)
- IGF1R (insulin like growth factor 1 receptor)
- DBI (diazepam binding inhibitor, acyl-CoA binding protein)
- CCL25 (C-C motif chemokine ligand 25)
- AASS (aminoadipate-semialdehyde synthase)
- ERLIN1 (ER lipid raft associated 1)
- PLXNA1 (plexin A1)
- NPHP4 (nephrocystin 4)
- WASHC3 (WASH complex subunit 3)
- ANGPT2 (angiopoietin 2)
- EIF3M (eukaryotic translation initiation factor 3 subunit M)
- CRY2 (cryptochrome circadian regulator 2)
- STIMATE (STIM activating enhancer)
- ADH5 (alcohol dehydrogenase 5 (class III), chi polypeptide)
- LOXL1 (lysyl oxidase like 1)
- CAPRIN1 (cell cycle associated protein 1)
- BIRC2 (baculoviral IAP repeat containing 2)
- CYP1A2 (cytochrome P450 family 1 subfamily A member 2)
- TJAP1 (tight junction associated protein 1)
- TMEM258 (transmembrane protein 258)
- TLCD3A (TLC domain containing 3A)
- NRP2 (neuropilin 2)
- CCDC144A (coiled-coil domain containing 144A)
- IGHM (immunoglobulin heavy constant mu)
- ADRB3 (adrenoceptor beta 3)
- DDX4 (DEAD-box helicase 4)
- PAX4 (paired box 4)
- MELK (maternal embryonic leucine zipper kinase)
- DICER1 (dicer 1, ribonuclease III)
- ABCA4 (ATP binding cassette subfamily A member 4)
- C5 (complement C5)
- NREP (neuronal regeneration related protein)
- SIRT3 (sirtuin 3)
- TCP11L1 (t-complex 11 like 1)
- KCNJ12 (potassium inwardly rectifying channel subfamily J member 12)
- BTD (biotinidase)
- FAIM (Fas apoptotic inhibitory molecule)
- CPD (carboxypeptidase D)
- AKT1 (AKT serine/threonine kinase 1)
- NOX4 (NADPH oxidase 4)
- CNGB3 (cyclic nucleotide gated channel subunit beta 3)
- PTMA (prothymosin alpha)
- AIF1 (allograft inflammatory factor 1)
- CEP76 (centrosomal protein 76)
- FGFR4 (fibroblast growth factor receptor 4)
- HSPH1 (heat shock protein family H (Hsp110) member 1)
- NKAPD1 (NKAP domain containing 1)
- DNMT1 (DNA methyltransferase 1)
- ZNF586 (zinc finger protein 586)
- PHGDH (phosphoglycerate dehydrogenase)
- USP15 (ubiquitin specific peptidase 15)
- PGAM1 (phosphoglycerate mutase 1)
- APOOL (apolipoprotein O like)
- GAPDH (glyceraldehyde-3-phosphate dehydrogenase)
- POLG2 (DNA polymerase gamma 2, accessory subunit)

Down-regulated or lower (41):
- CLEC7A (C-type lectin domain containing 7A)
- SEC61A2 (SEC61 translocon subunit alpha 2)
- CDC14B (cell division cycle 14B)
- ARHGAP33 (Rho GTPase activating protein 33)
- AP1M2 (adaptor related protein complex 1 subunit mu 2)
- AURKA (aurora kinase A)
- NFIB (nuclear factor I B)
- CCDC33 (coiled-coil domain containing 33)
- ARHGAP32 (Rho GTPase activating protein 32)
- GIT2 (GIT ArfGAP 2)
- FN1 (fibronectin 1)
- CALU (calumenin)
- DAXX (death domain associated protein)
- DLEC1 (DLEC1 cilia and flagella associated protein)
- AKR1C1 (aldo-keto reductase family 1 member C1)
- PHKB (phosphorylase kinase regulatory subunit beta)
- ZNF862 (zinc finger protein 862)
- EGFR (epidermal growth factor receptor)
- EIF5A (eukaryotic translation initiation factor 5A)
- ARID5B (AT-rich interaction domain 5B)
- BHLHE40 (basic helix-loop-helix family member e40)
- EHMT1 (euchromatic histone lysine methyltransferase 1)
- CCL5 (C-C motif chemokine ligand 5)
- CTRB2 (chymotrypsinogen B2)
- ATP6V0A2 (ATPase H+ transporting V0 subunit a2)
- MAP3K12 (mitogen-activated protein kinase kinase kinase 12)
- RAB11FIP2 (RAB11 family interacting protein 2)
- AQP1 (aquaporin 1 (Colton blood group))
- DDX27 (DEAD-box helicase 27)
- HCN2 (hyperpolarization activated cyclic nucleotide gated potassium and sodium channel 2)
- NTRK2 (neurotrophic receptor tyrosine kinase 2)
- AGO2 (argonaute RISC catalytic component 2)
- HBB (hemoglobin subunit beta)
- RASA1 (RAS p21 protein activator 1)
- BMP7 (bone morphogenetic protein 7)
- ATN1 (atrophin 1)
- CXXC1 (CXXC finger protein 1)
- BAHCC1 (BAH domain and coiled-coil containing 1)
- COPS3 (COP9 signalosome subunit 3)
- RMC1 (regulator of MON1-CCZ1)
- ADA (adenosine deaminase)
